Organism: Homo sapiens
Source: Harmonizome dataset CMAP Signatures of Differentially Expressed Genes for Small Molecules
Set type: small molecule perturbation
Association: gene-small molecule associations by differential expression of gene following small molecule perturbation
Measurement: gene expression by microarray

Increased expression (99):
AKAP9 ALKBH4 ANGPTL4 ANK3 ARHGAP28 BBS9 BCL2L10 BCORL1 BRD3OS C1QL1 CASP1 CDKN1C COA1 COL1A2 COL3A1 CREM DBT DDIT4 DESI2 EDAR EFNA3 ELK4 EPS8L1 ERN2 FCMR
FKBP10 FOXG1 GHRHR GK GLI2 GLYR1 GPR19 GPR85 HABP4 HLCS HMOX1 HOMER3 HTT IQCE KCNJ5 KIF5C KLHL36 LIPE LRFN3 LRP3 MAFF MAGOH2P MAPK12 MOCS1 MTF1
MUC1 MYO9B NAB2 NADK NEK3 OGT OR7E47P OVOL2 PDGFRA PGLYRP4 PLXNB3 PODNL1 POLG PPP1R13B PTCH1 PYHIN1 RAB27B RAB3B REX1BD RGS4 RNF126P1 ROR1 RPS4Y1 S1PR1 SCNN1B
SHISAL1 SLC16A1 SLC1A4 SLC7A7 SOX12 STX6 STXBP6 SUPT20H SYNGR3 TAF13 TAF6L TAT TLR2 TM4SF1 TNFSF10 TRIM29 TSNAXIP1 TUBG2 USP12 ZBTB20 ZMYM5 ZNF222 ZNF34 ZNF552

Decreased expression (99):
- HSPA4L (heat shock protein family A (Hsp70) member 4 like)
- EGF (epidermal growth factor)
- ZBTB48 (zinc finger and BTB domain containing 48)
- CRADD (CARD and death domain containing adaptor protein)
- BAMBI (BMP and activin membrane bound inhibitor)
- HPS6 (HPS6 biogenesis of lysosomal organelles complex 2 subunit 3)
- IFT81 (intraflagellar transport 81)
- KCTD7 (potassium channel tetramerization domain containing 7)
- KLHL3 (kelch like family member 3)
- ZDHHC18 (zDHHC palmitoyltransferase 18)
- ZNF8 (zinc finger protein 8)
- GSTZ1 (glutathione S-transferase zeta 1)
- RAB8B (RAB8B, member RAS oncogene family)
- ACYP2 (acylphosphatase 2)
- H2BC12L (H2B clustered histone 12 like)
- SPEG (striated muscle enriched protein kinase)
- MRPL28 (mitochondrial ribosomal protein L28)
- CHEK2 (checkpoint kinase 2)
- ZBTB3 (zinc finger and BTB domain containing 3)
- COMMD10 (COMM domain containing 10)
- CDK5RAP2 (CDK5 regulatory subunit associated protein 2)
- PRAME (PRAME nuclear receptor transcriptional regulator)
- CEP131 (centrosomal protein 131)
- ZKSCAN3 (zinc finger with KRAB and SCAN domains 3)
- SLC4A1AP (solute carrier family 4 member 1 adaptor protein)
- CLCN5 (Cl-/H+ antiporter 5)
- PEX26 (peroxisomal biogenesis factor 26)
- SNX5 (sorting nexin 5)
- NPDC1 (neural proliferation, differentiation and control 1)
- EDC3 (enhancer of mRNA decapping 3)
- KRT86 (keratin 86)
- BMERB1 (bMERB domain containing 1)
- E4F1 (E4F transcription factor 1)
- ZNF804A (zinc finger protein 804A)
- H2BC10 (H2B clustered histone 10)
- CCNA1 (cyclin A1)
- PLA2G15 (phospholipase A2 group XV)
- KIAA0753 (KIAA0753)
- NUBP2 (NUBP iron-sulfur cluster assembly factor 2, cytosolic)
- OLFML2A (olfactomedin like 2A)
- FURIN (furin, paired basic amino acid cleaving enzyme)
- XRCC1 (X-ray repair cross complementing 1)
- LMNB1 (lamin B1)
- EDN1 (endothelin 1)
- RBM38 (RNA binding motif protein 38)
- YJU2B (YJU2 splicing factor homolog B)
- PCSK7 (proprotein convertase subtilisin/kexin type 7)
- PLCB3 (phospholipase C beta 3)
- SCRN3 (secernin 3)
- USB1 (U6 snRNA biogenesis phosphodiesterase 1)
- PELI1 (pellino E3 ubiquitin protein ligase 1)
- APH1B (aph-1B gamma-secretase subunit)
- TMC5 (transmembrane channel like 5)
- AUH (AU RNA binding methylglutaconyl-CoA hydratase)
- STIM1 (stromal interaction molecule 1)
- ADPRM (ADP-ribose/CDP-alcohol diphosphatase, manganese dependent)
- ZXDC (ZXD family zinc finger C)
- PECR (peroxisomal trans-2-enoyl-CoA reductase)
- TSKU (tsukushi, small leucine rich proteoglycan)
- HIRA (histone cell cycle regulator)
- LSM2 (LSM2 homolog, U6 small nuclear RNA and mRNA degradation associated)
- CTSO (cathepsin O)
- RBM41 (RNA binding motif protein 41)
- TRIM21 (tripartite motif containing 21)
- NPY1R (neuropeptide Y receptor Y1)
- NOL12 (nucleolar protein 12)
- CDKN2D (cyclin dependent kinase inhibitor 2D)
- ARID4A (AT-rich interaction domain 4A)
- PGCKA1 (PDCD10 and GCKIII kinases associated 1)
- HSD17B14 (hydroxysteroid 17-beta dehydrogenase 14)
- SLC37A1 (solute carrier family 37 member 1)
- SPECC1L (sperm antigen with calponin homology and coiled-coil domains 1 like)
- MYNN (myoneurin)
- PDGFD (platelet derived growth factor D)
- CHST2 (carbohydrate sulfotransferase 2)
- NME3 (NME/NM23 nucleoside diphosphate kinase 3)
- MYO19 (myosin XIX)
- CLIP4 (CAP-Gly domain containing linker protein family member 4)
- SCNM1 (sodium channel modifier 1)
- ECHDC1 (ethylmalonyl-CoA decarboxylase 1)
- HIKESHI (heat shock protein nuclear import factor hikeshi)
- TM7SF2 (transmembrane 7 superfamily member 2)
- PLEKHO2 (pleckstrin homology domain containing O2)
- XRCC2 (X-ray repair cross complementing 2)
- ZNF574 (zinc finger protein 574)
- LONRF3 (LON peptidase N-terminal domain and ring finger 3)
- ABTB2 (ankyrin repeat and BTB domain containing 2)
- NUDT2 (nudix hydrolase 2)
- FAM222B (family with sequence similarity 222 member B)
- ZNF350 (zinc finger protein 350)
- AKR1B10 (aldo-keto reductase family 1 member B10)
- MFSD12 (major facilitator superfamily domain containing 12)
- KPNA4 (karyopherin subunit alpha 4)
- ZNF665 (zinc finger protein 665)
- SPATA7 (spermatogenesis associated 7)
- CCDC85C (coiled-coil domain containing 85C)
- JMJD4 (jumonji domain containing 4)
- ADCY6 (adenylate cyclase 6)
- ZFYVE16 (zinc finger FYVE-type containing 16)

Gene list: tamoxifen-2050
